Gene list: GRINA
Species: Homo sapiens
Database: Harmonizome dataset CM4AI KOLF21J CRISPRi Gene Perturbation Atlas
Description: glutamate ionotropic receptor NMDA type subunit associated protein 1 (NCBI Entrez Gene Database, 2907)
Set type: gene perturbation
Association: gene-gene perturbation associations by differential expression of gene A following perturbation of gene B
Measurement: gene expression by RNA-seq

Increased expression (216):
ACTR3C, CTSF, SHISA8, TLR4, PRR15L, LCN12, UNC13C, TPPP, SP6, ZNF750, SCRT2, GNG8, P2RY6, SLC31A2, PRG2, SCEL, HEPACAM, GALNT15, NFILZ, MLC1, GGN, NMBR, SLC5A1, MCHR2, RGPD3,
HCRTR2, S100A1, LONRF3, KCNE1, C1orf141, CASP4, TYRP1, CABS1, TMEM89, OR2AJ1, DAPP1, SLC30A2, SPINK13, TMEM215, SHISA3, CEACAM21, TMEM88, TMPRSS15, DOK7, SOST, FAM81B, BTBD16, ZNF804A, NWD1, HES2,
NR4A3, BFSP2, CRYGC, TAS2R42, CIMIP4, PROX2, PROZ, SELL, ZNF705A, TAF1L, MS4A5, GPR85, TAS1R2, PDF, CES4A, EPOP, REELD1, NOTCH2NLB, FAM246C, H4C14, CATSPERZ, ELOA2, GPRASP3, TMEM275, NR0B1,
CDSN, MYO7B, NR1H4, CARD16, OR5H2, SLC26A9, RXFP2, TRIM10, PCDHB6, NAPSA, PLEKHG7, HLX, DNASE2B, CATSPER1, OR8D4, DSG1, FOXD2, SLC22A16, P2RY4, OR5P3, LYST, GOLGA8Q, COL17A1, IL1B, ALOXE3,
DRD5, CAGE1, LY6G6C, FAM177B, TDRD10, TMEM207, GOLGA6D, ADAMDEC1, NXNL1, NPFFR1, CSF2RB, FNDC9, KIAA1210, PTPN20, GJC2, EOMES, ABLIM3, NKX6-2, LGALS12, LHX5, TAGAP, VAV1, CRHBP, SYNGR4, B4GALNT2,
OR56A3, GFRAL, TG, SPEF1, ENDOU, APOF, TIGIT, MT1M, ONECUT3, ACKR2, BMX, PRSS57, CPZ, PIK3R6, EPO, SMIM22, ALOX15B, VTCN1, CSTL1, APOB, MORC1, SLC51B, TUBAL3, SCGB1A1, APOL5,
POTEI, NUTM2D, MAEL, AGR2, LGALS3BP, GABBR2, DZIP1, SKAP1, CTC1, PDSS1, FAM133A, PGAM2, OR56A1, TMA7, SPATA12, PCDHA13, SCN1A, GRM8, ANAPC1, PDLIM4, ZNF213, NXPE1, LMO2, JAG1, ACTN1,
CFAP141, NUDT18, DMRT1, NEURL1, CTR9, NPNT, UTP11, ABCB5, STT3A, VWC2, OSGEPL1, RETREG2, CDKN2AIP, PIM1, LNPEP, ADAMTS8, EDEM2, RNF146, RIPK1, PYGO2, GLDC, GNE, ARL13A, TRMT1L, SPACA6,
CLTRN, MRPS25, ESCO2, MPP2, METTL16, TMEM59, USPL1, ZNF71, KATNAL2, SACK1G, DPEP3, ZNF609, SLC45A3, PKIA, RFX3, RYBP

Decreased expression (109):
- GRINA (glutamate ionotropic receptor NMDA type subunit associated protein 1)
- ADAM20 (ADAM metallopeptidase domain 20)
- SPOCD1 (SPOC domain containing 1)
- KRTAP13-4 (keratin associated protein 13-4)
- AKR1D1 (aldo-keto reductase family 1 member D1)
- WAS (WASP actin nucleation promoting factor)
- PANO1 (proapoptotic nucleolar protein 1)
- CFAP53 (cilia and flagella associated protein 53)
- SLC34A2 (solute carrier family 34 member 2)
- ELMO3 (engulfment and cell motility 3)
- GP1BA (glycoprotein Ib platelet subunit alpha)
- PCDHB9 (protocadherin beta 9)
- WTAP (WT1 associated protein)
- AIPL1 (AIP like 1 HSP90 co-chaperone)
- GBP6 (guanylate binding protein family member 6)
- GOLGA6A (golgin A6 family member A)
- RAD21L1 (RAD21 cohesin complex component like 1)
- ANXA4 (annexin A4)
- NECAP2 (NECAP endocytosis associated 2)
- OVOL3 (ovo like zinc finger 3)
- TSHZ1 (teashirt zinc finger homeobox 1)
- GMFG (glia maturation factor gamma)
- LDHC (lactate dehydrogenase C)
- ZNF492 (zinc finger protein 492)
- TUBB8 (tubulin beta 8 class VIII)
- DDTL (D-dopachrome tautomerase like)
- LRRC73 (leucine rich repeat containing 73)
- APOBEC4 (apolipoprotein B mRNA editing enzyme catalytic polypeptide like 4)
- ERVW-1 (endogenous retrovirus group W member 1, envelope)
- ADAM2 (ADAM metallopeptidase domain 2)
- PRRT1B (proline rich transmembrane protein 1B)
- OR2A42 (olfactory receptor family 2 subfamily A member 42)
- POU4F1 (POU class 4 homeobox 1)
- KCNA2 (potassium voltage-gated channel subfamily A member 2)
- TNFRSF6B (TNF receptor superfamily member 6b)
- ETV3L (ETS variant transcription factor 3 like)
- SMPD1 (sphingomyelin phosphodiesterase 1)
- BTG4 (BTG anti-proliferation factor 4)
- MESP2 (mesoderm posterior bHLH transcription factor 2)
- HES3 (hes family bHLH transcription factor 3)
- DEPP1 (DEPP autophagy regulator 1)
- TMEM151A (transmembrane protein 151A)
- GLYATL1B (glycine-N-acyltransferase like 1B)
- ATP5MGL (ATP synthase membrane subunit g like)
- SMIM30 (small integral membrane protein 30)
- PPP6C (protein phosphatase 6 catalytic subunit)
- GLDN (gliomedin)
- SERINC2 (serine incorporator 2)
- CHST9 (carbohydrate sulfotransferase 9)
- DRAM2 (DNA damage regulated autophagy modulator 2)
- SLC35F3 (solute carrier family 35 member F3)
- TRIM54 (tripartite motif containing 54)
- GLIPR1L1 (GLIPR1 like 1)
- SLC10A1 (solute carrier family 10 member 1)
- SPCS3 (signal peptidase complex subunit 3)
- SEMA3B (semaphorin 3B)
- AKT1S1 (AKT1 substrate 1)
- TNFRSF8 (TNF receptor superfamily member 8)
- SCAPER (S-phase cyclin A associated protein in the ER)
- FZD3 (frizzled class receptor 3)
- BTN2A1 (butyrophilin subfamily 2 member A1)
- XPOT (exportin for tRNA)
- MASTL (microtubule associated serine/threonine kinase like)
- SLC26A3 (solute carrier family 26 member 3)
- DUOX1 (dual oxidase 1)
- STAG1 (STAG1 cohesin complex component)
- ERVK3-1 (endogenous retrovirus group K3 member 1)
- MRPS34 (mitochondrial ribosomal protein S34)
- SLC25A1 (solute carrier family 25 member 1)
- GYPE (glycophorin E (MNS blood group))
- PDE1A (phosphodiesterase 1A)
- GADL1 (GAD like acidic amino acid decarboxylase 1)
- LIPH (lipase H)
- RAB3IL1 (RAB3A interacting protein like 1)
- ZNF84 (zinc finger protein 84)
- HTR1E (5-hydroxytryptamine receptor 1E)
- TMEM171 (transmembrane protein 171)
- KLHL34 (kelch like family member 34)
- ZNF785 (zinc finger protein 785)
- SLC60A1 (solute carrier family 60 member 1)
- SNTG2 (syntrophin gamma 2)
- CHRNA5 (cholinergic receptor nicotinic alpha 5 subunit)
- CRB2 (crumbs cell polarity complex component 2)
- CNIH3 (cornichon family AMPA receptor auxiliary protein 3)
- ZNF165 (zinc finger protein 165)
- CCDC102B (coiled-coil domain containing 102B)
- NUTM1 (NUT midline carcinoma family member 1)
- AGER (advanced glycosylation end-product specific receptor)
- A2ML1 (alpha-2-macroglobulin like 1)
- SH2D4B (SH2 domain containing 4B)
- ICAM5 (intercellular adhesion molecule 5)
- RHBDD1 (rhomboid domain containing 1)
- CROT (carnitine O-octanoyltransferase)
- MINDY4 (MINDY lysine 48 deubiquitinase 4)
- CSNK1E (casein kinase 1 epsilon)
- OSGEP (O-sialoglycoprotein endopeptidase)
- ZNF354C (zinc finger protein 354C)
- KAT5 (lysine acetyltransferase 5)
- USP30 (ubiquitin specific peptidase 30)
- TMED2 (transmembrane p24 trafficking protein 2)
- TRIM45 (tripartite motif containing 45)
- MZT2B (mitotic spindle organizing protein 2B)
- PRH1-TAS2R14 (PRH1-TAS2R14 readthrough)
- ZFAT (zinc finger and AT-hook domain containing)
- RAMP2 (receptor activity modifying protein 2)
- RBM17 (RNA binding motif protein 17)
- SEMA7A (semaphorin 7A (JohnMiltonHagen blood group))
- PPP1R13L (protein phosphatase 1 regulatory subunit 13 like)
- CDH2 (cadherin 2)
